CPC018 A375 6H-niclosamide-10.0
Homo sapiens, Enrichr library LINCS L1000 Chem Pert

Set type: genes differentially expressed after treatment with a drug or compound
Resource: https://clue.io/

Up-regulated or higher (74):
- ACTG1 (actin gamma 1)
- ADCY2 (adenylate cyclase 2)
- ADH5 (alcohol dehydrogenase 5 (class III), chi polypeptide)
- AK2 (adenylate kinase 2)
- ANP32A (acidic nuclear phosphoprotein 32 family member A)
- AP2S1 (adaptor related protein complex 2 subunit sigma 1)
- APBA1 (amyloid beta precursor protein binding family A member 1)
- ARHGAP28 (Rho GTPase activating protein 28)
- ARID5B (AT-rich interaction domain 5B)
- ARIH1 (ariadne RBR E3 ubiquitin protein ligase 1)
- ASRGL1 (asparaginase and isoaspartyl peptidase 1)
- ATP11A (ATPase phospholipid transporting 11A)
- BCR (BCR activator of RhoGEF and GTPase)
- BMP10 (bone morphogenetic protein 10)
- BMP3 (bone morphogenetic protein 3)
- C5 (complement C5)
- CCL25 (C-C motif chemokine ligand 25)
- CDC14A (cell division cycle 14A)
- CDH3 (cadherin 3)
- CLDN15 (claudin 15)
- CMAS (cytidine monophosphate N-acetylneuraminic acid synthetase)
- CYP4A11 (cytochrome P450 family 4 subfamily A member 11)
- CYP51A1 (cytochrome P450 family 51 subfamily A member 1)
- DAP (death associated protein)
- DCAF10 (DDB1 and CUL4 associated factor 10)
- DMWD (DM1 locus, WD repeat containing)
- DPT (dermatopontin)
- EDA (ectodysplasin A)
- ENTREP3 (endosomal transmembrane epsin interactor 3)
- EPOR (erythropoietin receptor)
- ERG (ETS transcription factor ERG)
- FERRY3 (FERRY endosomal RAB5 effector complex subunit 3)
- FOXRED2 (FAD dependent oxidoreductase domain containing 2)
- GABRA3 (gamma-aminobutyric acid type A receptor subunit alpha3)
- GRID2 (glutamate ionotropic receptor delta type subunit 2)
- GRIK1 (glutamate ionotropic receptor kainate type subunit 1)
- GYS1 (glycogen synthase 1)
- HHLA1 (HHLA1 neighbor of OC90)
- HLA-C (major histocompatibility complex, class I, C)
- HNF4G (hepatocyte nuclear factor 4 gamma)
- HSD17B11 (hydroxysteroid 17-beta dehydrogenase 11)
- IKBKB (inhibitor of nuclear factor kappa B kinase subunit beta)
- IKBKE (inhibitor of nuclear factor kappa B kinase subunit epsilon)
- ITGB3 (integrin subunit beta 3)
- JPT2 (Jupiter microtubule associated homolog 2)
- JUN (Jun proto-oncogene, AP-1 transcription factor subunit)
- KIF5C (kinesin family member 5C)
- LAMA2 (laminin subunit alpha 2)
- LDB1 (LIM domain binding 1)
- MNAT1 (MNAT1 component of CDK activating kinase)
- MVB12B (multivesicular body subunit 12B)
- NOSIP (nitric oxide synthase interacting protein)
- NOTCH1 (notch receptor 1)
- NPHP4 (nephrocystin 4)
- NQO2 (N-ribosyldihydronicotinamide:quinone dehydrogenase 2)
- NR3C1 (nuclear receptor subfamily 3 group C member 1)
- OTUB1 (OTU deubiquitinase, ubiquitin aldehyde binding 1)
- PAIP1 (poly(A) binding protein interacting protein 1)
- PAX8 (paired box 8)
- PCDH7 (protocadherin 7)
- PPP1R14B (protein phosphatase 1 regulatory inhibitor subunit 14B)
- PTK2B (protein tyrosine kinase 2 beta)
- RHOV (ras homolog family member V)
- SLC14A2 (solute carrier family 14 member 2)
- SLC27A3 (solute carrier family 27 member 3)
- SMC1A (structural maintenance of chromosomes 1A)
- SMNDC1 (survival motor neuron domain containing 1)
- SNCA (synuclein alpha)
- ST6GAL1 (ST6 beta-galactoside alpha-2,6-sialyltransferase 1)
- TCERG1 (transcription elongation regulator 1)
- THAP11 (THAP domain containing 11)
- UBE2C (ubiquitin conjugating enzyme E2 C)
- UBQLN2 (ubiquilin 2)
- UNC93B1 (unc-93B1 regulator of TLR signaling)

Down-regulated or lower (19):
- CANT1 (calcium activated nucleotidase 1)
- MELK (maternal embryonic leucine zipper kinase)
- H2BC8 (H2B clustered histone 8)
- DNAJC1 (DnaJ heat shock protein family (Hsp40) member C1)
- PMAIP1 (phorbol-12-myristate-13-acetate-induced protein 1)
- CROCCP3 (CROCC pseudogene 3)
- TP53BP1 (tumor protein p53 binding protein 1)
- RUVBL1 (RuvB like AAA ATPase 1)
- GNAS (GNAS complex locus)
- ATP8B4 (ATPase phospholipid transporting 8B4 (putative))
- APPBP2 (amyloid beta precursor protein binding protein 2)
- ALDH6A1 (aldehyde dehydrogenase 6 family member A1)
- UBE2L6 (ubiquitin conjugating enzyme E2 L6)
- BHLHE40 (basic helix-loop-helix family member e40)
- CHL1 (cell adhesion molecule L1 like)
- PHGDH (phosphoglycerate dehydrogenase)
- B3GALT1 (beta-1,3-galactosyltransferase 1)
- COL2A1 (collagen type II alpha 1 chain)
- CHN2 (chimerin 2)
